Organism: Homo sapiens
Source: Enrichr library LINCS L1000 Chem Pert
Set type: genes differentially expressed after treatment with a drug or compound
Resource: https://clue.io/

Up-regulated or higher (67):
- AAGAB (alpha and gamma adaptin binding protein)
- APOE (apolipoprotein E)
- APOOL (apolipoprotein O like)
- ARHGAP19 (Rho GTPase activating protein 19)
- ARHGAP22 (Rho GTPase activating protein 22)
- BRS3 (bombesin receptor subtype 3)
- BTN2A2 (butyrophilin subfamily 2 member A2)
- CCDC92 (coiled-coil domain containing 92)
- CHD5 (chromodomain helicase DNA binding protein 5)
- CLEC16A (C-type lectin domain containing 16A)
- DAP (death associated protein)
- DBH (dopamine beta-hydroxylase)
- DICER1 (dicer 1, ribonuclease III)
- ELAC2 (elaC ribonuclease Z 2)
- EML3 (EMAP like 3)
- ERG (ETS transcription factor ERG)
- ESR1 (estrogen receptor 1)
- FAM234B (family with sequence similarity 234 member B)
- FRZB (frizzled related protein)
- GNRHR (gonadotropin releasing hormone receptor)
- HADHA (hydroxyacyl-CoA dehydrogenase trifunctional multienzyme complex subunit alpha)
- HERC6 (HECT and RLD domain containing E3 ubiquitin protein ligase family member 6)
- HNRNPDL (heterogeneous nuclear ribonucleoprotein D like)
- HSP90B1 (heat shock protein 90 beta family member 1)
- IFI44L (interferon induced protein 44 like)
- IFNAR1 (interferon alpha and beta receptor subunit 1)
- IKBKE (inhibitor of nuclear factor kappa B kinase subunit epsilon)
- IL13RA1 (interleukin 13 receptor subunit alpha 1)
- IL17RC (interleukin 17 receptor C)
- INTS9 (integrator complex subunit 9)
- ITGB3 (integrin subunit beta 3)
- KIF1B (kinesin family member 1B)
- KIF5C (kinesin family member 5C)
- LGALS14 (galectin 14)
- LILRA2 (leukocyte immunoglobulin like receptor A2)
- LIMCH1 (LIM and calponin homology domains 1)
- LMO4 (LIM domain only 4)
- LOC145678
- MAN2B1 (mannosidase alpha class 2B member 1)
- MARS1 (methionyl-tRNA synthetase 1)
- MATR3 (matrin 3)
- MDN1 (midasin AAA ATPase 1)
- MELK (maternal embryonic leucine zipper kinase)
- MLLT11 (MLLT11 transcription factor 7 cofactor)
- MSX1 (msh homeobox 1)
- NOX4 (NADPH oxidase 4)
- NR0B1 (nuclear receptor subfamily 0 group B member 1)
- NR0B2 (nuclear receptor subfamily 0 group B member 2)
- NR3C1 (nuclear receptor subfamily 3 group C member 1)
- NREP (neuronal regeneration related protein)
- NRG1 (neuregulin 1)
- OGG1 (8-oxoguanine DNA glycosylase)
- OR10J1 (olfactory receptor family 10 subfamily J member 1)
- PDK3 (pyruvate dehydrogenase kinase 3)
- PITPNM1 (phosphatidylinositol transfer protein membrane associated 1)
- PLK1 (polo like kinase 1)
- PTK2B (protein tyrosine kinase 2 beta)
- RUFY2 (RUN and FYVE domain containing 2)
- SSBP2 (single stranded DNA binding protein 2)
- STIMATE (STIM activating enhancer)
- SULT1E1 (sulfotransferase family 1E member 1)
- TAPBPL (TAP binding protein like)
- TCF21 (transcription factor 21)
- TJAP1 (tight junction associated protein 1)
- TM4SF1 (transmembrane 4 L six family member 1)
- UBE2L6 (ubiquitin conjugating enzyme E2 L6)
- XK (X-linked Kx blood group antigen, Kell and VPS13A binding protein)

Down-regulated or lower (83):
CEACAM3, BCAT1, C11orf71, CCDC40, ADAM28, BNC2, NPAS2, NOC2L, ASMT, ALOX5AP, ADAMTS7, ACTB, UBE3C, PDE4DIP, HSPA1A, PPID, FERMT2, CCDC59, MBNL1, PTPN13, DICER1, ATP2A3, KCND3, CBLB, DPYD,
OXA1L, PRCP, AKAP9, RASA1, ENPP1, PLA2G15, ARPP19, METTL4, DCAF6, EPS8L2, CDC14B, IFNGR1, CYP17A1, CR2, CAPNS1, KCNJ16, TMEM230, ZNF83, AP1M2, CPNE6, IPO13, CD63, CD55, NNT, CDS2,
LINC01565, NALF2, TAF6, FAM53B, FH, INHBE, SKIC2, GPATCH8, LYRM1, RPAP1, CDK5RAP3, BUB1, HLA-DMA, HLA-DRA, CALU, CSGALNACT2, ZNF821, CCL19, BAMBI, CAPRIN1, FOXD2, ZNF862, GP2, COPB2, STK25,
ATP6V1D, CACNB1, FXYD6, PGRMC1, CCDC33, B3GALT1, ACTG1, PPP1R17

Gene list: CPC006 SKLU1 6H-parthenolide-10.0
